Gene set: TNIK knockdown 96h HCC515
Species: Homo sapiens
Database: Enrichr library L1000 Kinase and GPCR Perturbations
Set type: genes differentially expressed after knockdown, knockout, mutation or overexpression of the named gene
Resource: https://clue.io/

Up-regulated or higher (300):
ZNF174, RIOK2, THAP9, HES1, PRDM10, THOP1, PLEKHH3, MTR, MRPS12, HOXA11, VPS45, PSMD5, CASP10, OR3A2, DPY19L1P1, ELAC2, ZNF253, ABHD8, MYH13, PLPP2, ATN1, ZNF322P1, ETV2, PRPH2, NRCAM,
TNNI2, HOXD9, CYRIB, MAPKAPK2, PHLDA3, TSKS, CNGB1, USH2A, VPS13C, CHRM4, SLIT3, FSCN2, TREML2, CCNA1, C3orf36, MAPK9, C14ORF56, ALLC, DTX3, SLC30A10, PCBD1, MTA1, PHKA1, CX3CL1, PRF1,
RHBDF2, SRC, ZNF839, DLL3, ADGRE1, TCF3, SOS2, MYCN, JPH3, RPH3AL, EML3, CRHR2, SRSF1, NUP50, OLFM1, TRPM2, NR2F6, TRADD, MAP2K5, MAPK4, SLC6A8, MRPL35, ITSN1, DUS2, RARB,
CDC14B, INHA, ALDOA, DHDDS, EBF2, ERP44, RARS1, CHRND, TEX13B, DGKQ, CEP131, SHANK1, PRMT2IP, ACSL4, CCS, RPS15, BRD7, AKAP13, ZBTB20, SPMAP2, KIF25-AS1, HSPA14, BIN3-IT1, MAP3K3, NCLN,
SHH, MRPL22, PA2G4, CAV3, SEMA7A, FGF8, LOC100506571, ANK3, NPM1, RRM1, CACNG2, PAN2, TBL1X, EGOT, SMG5, EMD, NXF3, NPRL3, ATP9A, RPL23AP32, NDST1, ADAMTS2, NEURL1, MZT2B, CCIN,
PIAS4, CCL22, ATPAF2, MCM3, IL36R, PPP1R37, LHFPL6, NSUN7, SIK3, DRD4, NUP214, PKM, S1PR1, H2BC5, SMARCD1, MED20, TMEM94, LOC100507284, GTF2E2, TAF7L, ABCD2, IVNS1ABP, NEMP1, SUB1, POLDIP2,
PDK4, ACAP2, IL12RB1, KMT2A, DCK, SHMT1, DAPP1, HNRNPD, UFSP2, LRRC3, DOCK5, GOLGA8G, RNF8, HNRNPAB, BRSK2, RAB11FIP1, TOP3A, ST6GALNAC2, RFX1, PEG10, CLDN17, EPHB6, PHLPP2, NT5M, OXLD1,
FDXR, INTS7, PGM5, POLRMT, GPR4, SLC66A3, EFNA2, CACTIN, PCNX2, FBXL18, NKAPD1, HOXB5, H2AC4, MAP4K1, TTTY2, VAC14, PDPR, BID, MCRS1, DCAF15, DNPH1, EPHA4, SLC7A11, MMADHC, BMP10,
HEATR1, ULK2, DAAM1, MIR600HG, NCOA6, EDF1, CYTH3, DENND4A, IP6K1, PLPPR3, POU3F3, ZNF821, CDH7, SMIM2, OBP2A, ASIC3, THAP3, FOXB1, SYNE1, LOC220077, SHCBP1L, TNNT2, PIK3R3, CFAP410, RFC5,
MAST2, IL9R, ZNF335, WDR41, CEACAM4, PRKACA, HRH3, PTBP2, MFSD11, ZFAND3, AGO4, MCPH1, LOC100506935, SLC1A4, PHLPP1, FLJ42627, ZNF200, TTLL12, SMIM7, DEF8, CEP250, ERC2-IT1, TUBB1, DGCR6L, RPL26,
GALR2, ADISSP, GUCY2D, RPP30, HSPB1, GIPR, PLCB2, GPR87, TLR2, PPCDC, SLIT1, TUBA8, PCDHGA9, PF4, LENEP, NTRK3, PHOX2A, SLC22A11, CCDC57, AGMAT, ELK1, TAAR3P, ADPRH, B3GNT1, CD93,
SLC19A4P, MRPL41, STS, NADSYN1, MED15, GDF15, ADAM30, HDAC9, CCT8L2, MAN2A2, HLCS, GPR143, TRIM33, SLC39A8, ELMO2, MAP4K2, PCDHB3, VAX2, GOLIM4, LIG3, U2AF1, HEXA-AS1, GMPS, ESPN, PCDHA5

Down-regulated or lower (300):
HIPK1, RCL1, NFATC2IP, SPTLC2, TTK, PTTG2, DVL2, MAP6D1, L3MBTL1, DPEP1, POMGNT1, CTDSP2, SIRT5, RHO, TMEM126B, GPATCH4, GABRA3, IL1RAPL1, CFAP298, RAB35, FAM184A, MOBP, GSK3B, PLA2G3, RBM22,
PRKY, HAND2, MFSD6, CYP27A1, SERPINA10, S1PR2, DPH5, MED1, HSPA4, SYNJ2BP, TEAD1, MYOD1, DLC1, RAD21L1, MOSPD3, MT4, MAP3K10, SYNJ1, CCDC170, ARR3, HTR6, CD3E, CLDN11, HUNK, PIK3R2,
MLEC, MEPE, LLGL1, MAK16, CCDC28A, MIA2, FLG, CNR2, AFG2B, DGCR11, TTR, PLAGL2, ATXN3, KCNC3, TRIP4, ESPL1, SNRPC, USO1, GCM2, BDKRB1, AP4E1, CFAP46, OR2F2, CHRNB4, ZNF549,
PIK3C2G, FOXA2, C2CD2L, ARAF, SIGLEC8, CD36, ERICH1, GGA2, DNAI7, C21orf91, XRCC4, RSF1, RPS6, TIMM22, GPRIN2, TMBIM4, AOC4P, SAMSN1, OSTM1, BCL9, NUP54, RANBP10, TEDAR, TMEM238L, TGFBRAP1,
IER2, CLTB, DUSP14, FBXO7, WDR55, OR7E19P, APOC4, RABIF, UMPS, DNAI4, H2BC11, SGK2, ZPR1P1, PNN, WNT10B, LOC400084, P2RX7, ATP6V1F, PEX10, GLP1R, PDIA5, SLC9A5, ATP12A, POLR1G, TERF2IP,
TADA3, GABRA2, DNAJB12, TMCO1, GSTT4, CHMP5, PHKG2, PHF24, SLC25A16, SARAF, HBBP1, BRD7P3, OR1F1, FAIM, RBBP6, ZNF480, NRBF2, PLD1, BCCIP, UCP1, TIGAR, NLRP3, PRR3, CACNG5, RAD54L,
LDLRAD4, CANT1, ZNF410, C13ORF41, FOXJ1, UBE2L3, LOC57399, C9orf40, GMNN, LORICRIN, GJB1, ACTR1A, RPS3, RAB3GAP1, KRT38, JRK, POU3F4, STOML1, SEC14L5, RFX3, HS3ST3B1, ZKSCAN8, PAPOLB, PSG9, PXN,
AKAP9, TCP10L3, PTGER3, SARS1, ARFIP2, TMED7, BTN2A3P, DPF3, STK4, FOXRED2, ICOS, ACKR5, PLTP, SLC6A9, KLRB1, MYH15, FRYL, SS18, KLHDC2, SMPD1, TGS1, GPATCH8, GTF2F2, CHRNE, CLCA2,
NGRN, APLP1, VPS26C, PIKFYVE, RNLS, ZBTB7C, COX17, TRGV5, SLC27A5, PAPPA2, SULT2B1, RBBP9, CA5A, PRLR, ZNF492, CDC42EP2, NSL1, LRIT1, EPCIP, URGCP, GATB, WNT3, ABI1, EDEM3, KRT85,
PSG4, GSN-AS1, TDP2, NEK1, B3GALT4, RHBDD3, GABARAP, CYP4A11, NOS1, TBC1D19, CRYBA2, OGA, SLC5A5, LCE2B, PSG6, LINC01711, ASIC1, CASQ1, ENTPD2, LDB1, F2RL2, TMEM80, MAGOH, EEF1AKMT2, ABCA12,
PRKRA, CEP350, DENND5B, CD40LG, H4C7, XIAP, NRAS, SSTR1, RAB9BP1, CNTN2, YIF1B, IL3, TAF7, H4C8, TRAIP, ZSCAN2, IL17RC, BRIX1, TFCP2, FBXW12, TBC1D8B, VASH2, EPB41, SLC25A40, GTF3C3,
RAB3IL1, TIMM23, GZMA, AVPR2, SYT2, LIG4, KCNC2, TEX261, GPR32, TMUB2, ABT1, LINC00328, BAGE, ADAMTSL2, LOC100294145, HCRTR1, GUCY1A2, TCL6, MAPK14, THNSL1, PDE6G, ATP6V1D, CACNA1F, SULT1A2, PRR14L
